# LJP006 MCF7 3H-WZ-4-145-1.11

Organism: Homo sapiens
Source: Enrichr library LINCS L1000 Chem Pert
Set type: genes differentially expressed after treatment with a drug or compound
Resource: https://clue.io/

Up-regulated or higher (28):
- LGALS1 (galectin 1)
- IGF2BP2 (insulin like growth factor 2 mRNA binding protein 2)
- SLC38A1 (solute carrier family 38 member 1)
- COL4A5 (collagen type IV alpha 5 chain)
- PXDN (peroxidasin)
- CD9 (CD9 molecule)
- PPBP (pro-platelet basic protein)
- PALLD (palladin, cytoskeletal associated protein)
- THBS1 (thrombospondin 1)
- KLK6 (kallikrein related peptidase 6)
- SNAI2 (snail family transcriptional repressor 2)
- SEMA3C (semaphorin 3C)
- CD52 (CD52 molecule)
- TGFB2 (transforming growth factor beta 2)
- SCEL (sciellin)
- MAL (mal, T cell differentiation protein (MAL blood group))
- GLIPR1 (GLI pathogenesis related 1)
- CDKN1C (cyclin dependent kinase inhibitor 1C)
- ABCC4 (ATP binding cassette subfamily C member 4 (PEL blood group))
- CYFIP2 (cytoplasmic FMR1 interacting protein 2)
- UPK1B (uroplakin 1B)
- H2BC8 (H2B clustered histone 8)
- COL11A1 (collagen type XI alpha 1 chain)
- PLAT (plasminogen activator, tissue type)
- F3 (coagulation factor III, tissue factor)
- MMP10 (matrix metallopeptidase 10)
- FAM171A1 (family with sequence similarity 171 member A1)
- DAAM1 (dishevelled associated activator of morphogenesis 1)

Down-regulated or lower (15):
- EIF5 (eukaryotic translation initiation factor 5)
- SH3YL1 (SH3 and SYLF domain containing 1)
- IGFBP7 (insulin like growth factor binding protein 7)
- AZGP1 (alpha-2-glycoprotein 1, zinc-binding)
- MCL1 (MCL1 apoptosis regulator, BCL2 family member)
- DPT (dermatopontin)
- COL15A1 (collagen type XV alpha 1 chain)
- FBXL5 (F-box and leucine rich repeat protein 5)
- NELL2 (neural EGFL like 2)
- CDKN2A (cyclin dependent kinase inhibitor 2A)
- NOTCH3 (notch receptor 3)
- TACSTD2 (tumor associated calcium signal transducer 2)
- MTCL1 (microtubule crosslinking factor 1)
- FGG (fibrinogen gamma chain)
- LUM (lumican)
